Organism: Homo sapiens
Source: Enrichr library LINCS L1000 Chem Pert
Set type: genes differentially expressed after treatment with a drug or compound
Resource: https://clue.io/

Up-regulated or higher (30):
ADH5, AP3S2, APEH, API5, ARFGAP1, ATP5PO, BCL7A, CALY, CMPK1, CPNE3, FBXO11, FYN, HSPH1, IGHM, MOG, MSH6, P2RY13, PAIP1, PLXND1, PTK2B, ST6GAL1, ZNF839, ZNF84, ZNF93, ZNHIT1,
ZP2, ZPBP, ZRSR2, ZSCAN12, ZYX

Down-regulated or lower (5):
NUDT7, ARSD, KAZALD1, AURKA, HNF4A

Gene set: CPC018 HT29 6H-gp 1a-10.0
